Organism: Homo sapiens
Source: Enrichr library LINCS L1000 Chem Pert
Set type: genes differentially expressed after treatment with a drug or compound
Resource: https://clue.io/

Up-regulated or higher (53):
AAGAB, ACTN4, ADAMTSL3, AHCYL2, AKR1C1, ALDOB, ANGPT2, AOAH, ASB4, ASRGL1, ATIC, ATRAID, AURKA, B4GALT1, BABAM2, CACNB2, CCR3, CERS4, CNOT8, COL11A1, CXCR3, CXCR4, CYP2R1, DEFB1, DENND3,
DPF2, DRAP1, DSP, ECD, EHD1, EIF1AX, ELK4, ERG, ESR1, FAM234B, GABRP, GNA15, GUCY1B1, GUCY1B2, GYG2, GYS1, IL13RA1, INPP1, IPO9, ISOC1, JMJD7, MIF, PAX8, SMARCA4, TALDO1,
TANC2, VIPAS39, ZMIZ1

Down-regulated or lower (15):
- AGL (amylo-alpha-1,6-glucosidase and 4-alpha-glucanotransferase)
- COL4A3 (collagen type IV alpha 3 chain)
- DPY19L2P2 (DPY19L2 pseudogene 2)
- HNF4A (hepatocyte nuclear factor 4 alpha)
- IL17RC (interleukin 17 receptor C)
- INPP5D (inositol polyphosphate-5-phosphatase D)
- ITPR2 (inositol 1,4,5-trisphosphate receptor type 2)
- KNOP1 (lysine rich nucleolar protein 1)
- NPY (neuropeptide Y)
- NUDT7 (nudix hydrolase 7)
- OR2W1 (olfactory receptor family 2 subfamily W member 1)
- SYNRG (synergin gamma)
- TADA3 (transcriptional adaptor 3)
- ZNF395 (zinc finger protein 395)
- ZSCAN32 (zinc finger and SCAN domain containing 32)

Gene list: CPC019 VCAP 6H-BRD-K74155249-10.0
